Gene set: BA-39-OX47_0.01uM
Species: Homo sapiens
Database: Harmonizome dataset NIBR DRUG-seq U2OS MoA Box Gene Expression Profiles
Description: Dose=0.01uM, N-[(3S)-3-[benzoyl(methyl)amino]-4-phenylbutyl]isoquinoline-3-carboxamide (Novartis, 59475208)
Link: https://pubchem.ncbi.nlm.nih.gov/compound/59475208
Set type: drug perturbation
Association: gene-drug perturbation associations by differential expression of gene following drug perturbation
Measurement: gene expression by RNA-seq

Increased expression (45):
- LGALS3BP (galectin 3 binding protein)
- THOC6 (THO complex subunit 6)
- RPS15 (ribosomal protein S15)
- RERGL (RERG like)
- MFAP2 (microfibril associated protein 2)
- HSD17B10 (hydroxysteroid 17-beta dehydrogenase 10)
- FAAP20 (FA core complex associated protein 20)
- NDUFA3 (NADH:ubiquinone oxidoreductase subunit A3)
- COX8A (cytochrome c oxidase subunit 8A)
- EIF5AL1 (eukaryotic translation initiation factor 5A like 1)
- UBA1 (ubiquitin like modifier activating enzyme 1)
- RPL37A (ribosomal protein L37a)
- SIVA1 (SIVA1 apoptosis inducing factor)
- TBCB (tubulin folding cofactor B)
- TIMP1 (TIMP metallopeptidase inhibitor 1)
- PRAF2 (PRA1 domain family member 2)
- DNAJA1 (DnaJ heat shock protein family (Hsp40) member A1)
- CALU (calumenin)
- PPP4C (protein phosphatase 4 catalytic subunit)
- RPS5 (ribosomal protein S5)
- ROMO1 (reactive oxygen species modulator 1)
- NAA10 (N-alpha-acetyltransferase 10, NatA catalytic subunit)
- VAPA (VAMP associated protein A)
- AXL (AXL receptor tyrosine kinase)
- NDUFB10 (NADH:ubiquinone oxidoreductase subunit B10)
- RPS15A (ribosomal protein S15a)
- ATOX1 (antioxidant 1 copper chaperone)
- RTRAF (RNA transcription, translation and transport factor)
- CCND3 (cyclin D3)
- LMNA (lamin A/C)
- PLOD1 (procollagen-lysine,2-oxoglutarate 5-dioxygenase 1)
- PTOV1 (PTOV1 extended AT-hook containing adaptor protein)
- CDC34 (cell division cycle 34, ubiquitin conjugating enzyme)
- SNX8 (sorting nexin 8)
- CMTM3 (CKLF like MARVEL transmembrane domain containing 3)
- TUBB (tubulin beta class I)
- SEC61A1 (SEC61 translocon subunit alpha 1)
- SNRPB (small nuclear ribonucleoprotein polypeptides B and B1)
- SRMS (src-related kinase lacking C-terminal regulatory tyrosine and N-terminal myristylation sites)
- POLD2 (DNA polymerase delta 2, accessory subunit)
- NDUFA13 (NADH:ubiquinone oxidoreductase subunit A13)
- RPL35A (ribosomal protein L35a)
- EXT2 (exostosin glycosyltransferase 2)
- ZC3H7B (zinc finger CCCH-type containing 7B)
- EIF3G (eukaryotic translation initiation factor 3 subunit G)

Decreased expression (180):
GNAS, PIGH, BZW2, RPL27A, SERPINB1, OIP5, MAGEA3, MYO18B, MTCH1, TRIP12, CCDC174, C1orf122, RPL34, INTS10, RMDN3, YBX1, GTF3C4, DCUN1D2, RPS17, DYNLL1, STMN1, ATG3, EIF3I, CNBP, ACTG1,
CHCHD1, SLC7A1, TUBA1B, EIF2S1, PANK3, RPL8, RXYLT1, SNRPC, AKR1B1, TRIAP1, SEC61B, JTB, TMA7, SNX9, RPL10A, RPS23, CEP76, NHSL2, PLIN4, TARDBP, NDN, VIM, RPL7A, EIF1, HRNR,
RSL24D1, ATP5PF, SWI5, NAA50, RPL3, DHRS2, KNSTRN, PSMB5, CLIP2, VRK2, NDUFAB1, RPL11, HMGN3, LRRC37B, TPT1, UBN1, DDX42, KNOP1, METTL23, CALM2, MAP3K7, ADRA2C, DRC10, EEF1A1, PARD6G,
EEF1D, NME1-NME2, VASN, MRM2, PIP4K2B, RAN, RPL23, CFAP20, COPRS, EBPL, COMMD7, RPS11, DAZAP2, YBX3, RNF7, SLC39A14, DBI, CCNG1, RPSA, ZNF7, NPM1, HDAC2, SEC13, SNX5, PCID2,
RPL4, PUM2, LAMTOR5, TUBA1C, PTMA, MRPL20, GFPT1, ULK4, RPS27A, GTSF1, ELP4, HNRNPDL, PRKAG1, ACTR10, FOXD1, ZSCAN18, RRM2, MRFAP1, CHCHD2, YME1L1, PGM1, RPS12, ABT1, RPS4X, UBE2Q1,
HNRNPD, NDUFB3, CYB5R1, POLR3K, RPS20, PNMA6A, HINT1, CSTF3, DPH3, NPC2, HDDC2, LRP12, MRPL49, TMEM242, PGK1, UBAC1, EIF2B1, JPT1, MRPL43, ATP5MC3, LTAP1, PTS, MBD6, FYTTD1, D2HGDH,
CREB1, SVIP, PSMB7, SCYL3, ZNF207, CSNK1A1, MRPL33, POP7, DNAJC19, RACK1, DXO, GTF2H1, EIF4G2, NKTR, PDIA6, REEP4, MRPL48, TFDP1, TMED10, MYO1B, MAPKAPK5, HMGCS1, SNN, MRPS11, SRI,
KLF3, BLOC1S5, USP19, LRRC57, EBNA1BP2
